# Chloroform-600 mg/kg in Water-Rat-Liver-1d

Organism: Rattus norvegicus
Source: Enrichr library DrugMatrix
Set type: genes differentially expressed in rat or human cells and tissues after a compound
Resource: https://ntp.niehs.nih.gov/drugmatrix/

Up-regulated or higher (302):
As3mt Icam1 Rpl39 Ugt2b15 Serpina10 Acaa2 Atp5mc2 Timm10b Mal2 Tmem256 Cyp3a23-3a1 Scp2 Rps7-ps20 Akr1c14 Pef1 Gstm1 Gsta3 Aldh6a1 Cp Krcc1 Kdelr1 Pgrmc2 Comt Cpt2 Cyp51 Atp5mf
Tram1 Rcl1 Fndc3a Cept1 Prdx1 Tmem135 Rpl35a Rpl10 Dph3 Chchd3 Irak1 Akap4 Slc27a2 Mcrip2 RGD1565157 Aox1 Rpsa Snrnp27 Rida Ftcd Mtarc2 Slc38a2 Sds Aadac Apoa5
Rnf130 Sdf2l1 Cox7b C2 Cyp3a18 Hmga2 Pgrmc1 Mat1a Alcam Ppm1a Tmem223 Psma4 Retsat Slc10a1 Mdh2 C10h5orf15 Decr1 Gstp1 Tpt1 Cyp1a2 Cyp7a1 Mvd Ufsp2 Asgr1 Cyp2e1
Msmo1 Commd6 Khk Mfsd2a Acox1 Auh Sult2a1 Dpyd Cd63 Btf3 Gclc Gclm Fmo5 Pop5 Cdh1 Ndfip1 Txndc15 Kgd4 Alad Lamtor2 Timm10 Slc19a2 Acsm2 Eci3 Glyatl2
P4hb Nit2 Tm4sf4 Pdia5 Nupr1 Vmp1 Tmed9 Selenof Asgr2 Cdv3l1 Lcn2 LOC120102456 Manf Erlin1 Dram2 Kdelr2 Rps10 C1galt1c1 Dstn Isyna1 Mbl1 Arf5 S100a4 Ubl3 Rnf139
Hhex Hrg Hsd17b2 Popdc2 Atp1b1 Bola1 Mrpl15 Cd14 Sult1e1 Cpn1 Nudt4 Fkbp11 Cyp3a9 Ammecr1l Bri3 Emc3 Slc25a30 Inmt Rps6 Hsd17b10 Stbd1 Gadd45a Klkb1 Ninj1 Hacl1
Cyp2c6 Sorbs1 Txndc12 Rab5if Rack1 Hspa5 Txn1 Ces1e Gnpnat1 Tmem14c Rps17 Ndufa3 Lurap1l C4bpb Tat Rnasek SULT1C1 Rps5 Sult1a1 Hikeshi Pck1 Mtx2 Fabp1 Nqo1 Rpl32
Dnaja2 Cdc50a Cmbl Wapl Itih4 Akr7a3 Slc25a25 Cyb5a Rnf128 Crb3 Rnd2 Amacr Rbp1 Fads2 Hspa8 Hspb8 Tgoln2 Tacr1 Babam2 UGT1A6 Acaa1b Slc6a13 Psma5 HIAT1 Chmp5
Lactb2 Yrdc Hdip1 Lamtor4 Hp Zfand6 Aldh3a2 Psmb4 Nme2 Hnrnpm Sts Gchfr Pold4 Hadhb Sub1 Fads1 Slc22a1 Tbca Atp6v0b Washc3 Psmc2 Vegfa Zfp36l1 Srsf11 Fetub
Rps8 Smim14 Pon2 Bcap31 Sdhd Higd2a Ran Apcs Lrp11 Pfdn5 Sod1 Jtb C4bpa Churc1 Hexa Lgals8 Med21 Atp5mc1 Hsd17b6 Ebpl Ehhadh Nudt7 Ccdc126 Akr1d1 Ctsd
Tmem150a Psme1 Rps20 Uqcrc2 Maob Hypk Serpina3n A2m Gsr Rpl23 Tcp1 Azgp1 Tmt1a Orm1 Tmem205 Diaph1 Trpm7 Dusp11 Sephs2 Mrpl53 Cpeb4 Tsku Rab11a Fahd1 RGD1564906
Apoa2 Tmem176a Sc5d Eif3h Stmp1 Herpud1 Uqcrh Ahcy Ece1 Chpt1 Upb1 Rbis Acsl4 Ugdh Psmb7 Grpel1 Abcb6 Lyz2 Tm9sf2 Hspe1 Snrnp25 Pbld1 Ei24 LOC120101643 Os9
Rpl12

Down-regulated or lower (298):
Abcb11, Abcc6, Abhd8, Abi1, Acadm, Acly, Acox2, Acsl1, Acta2, Acy1, Adh1c, Adipor2, Adora3, Adtrp, Aif1, Alas2, Alb, Anapc5, Ang, Apoa1, Apoc1, Apoe, Apoo, Arap1, Arg1,
Arhgef19, Asic3, Atp5f1c, Atp5mc3, Avpr1a, Bach1, Bckdhb, Bkgd, Bmal1, Bzw1, C13h1orf115, C18h18orf32, C1qb, C1qbp, C1qc, C9, Ca3, Cavin3, Ccdc47, Ccl6, Cd74, Cdc42, Cdh17, Cdo1, Cela1,
Ces1c, Chkb, Chst10, Cib2, Cideb, Cisd3, Cldn3, Clpx, Col4a1, Copb2, Cops9, Copz1, Cpb2, Cpq, Creg1, Crym, Csad, Csrp1, Ctdsp1, Cth, Cxxc5, Cycs, Cyp2a2, Cyp2c11, Cyp2c22,
Cyp2f4, Ddc, Dgat2, Dhrs1, Dlc1, Dnpep, Dynlt3, Echs1, Eif4e2, Eif4g2, Eif5, Emc10, Enpp2, Ephx1, Erp29, Ethe1, Fabp7, Fam98a, Fasn, Fbp1, Fcna, Fgb, Fmo1, Fth1, G0s2,
G6pc1, Gabarap, Gamt, Gars1, Gbe1, Gc, Gckr, Gda, Ghdc, Gjb1, Gk, Glul, Gnb1, Gnmt, Gpha2, Gspt1, Gsta2, Gstt3, Gucy1b2, Gys2, H1f0, Hadh, Hal, Hao2, Hmgn1,
HSD3B, Hsd3b7, Hspb3, Idi1, Igfbp3, Insig2, Itih3, Itm2c, Katnbl1, Kcna2, Pnp, Kmt2b, Kynu, Lamp1, Ldha, Ldhal1, Lhpp, Lman1, LOC302085, LOC685548, Lypla2, Macrod1, Map2k5, Mgat4b, Mgst1,
Mif, Mogs, Mpc1, Mpp1, Mpst, Mrfap1, Mrpl17, Mrps16, Mrps35, Mrps5, Mrps7, Msrb1, Mtarc1, Mtch2, Naxd, Naxe, Ndufa5, Ndufaf8, Ndufb10, Ndufb11, Ndufb7, Ndufs7, Ndufv2, Nfatc4, Nipsnap1,
Nit1, Nlgn2, Npc2, Nr1h4, Nr2f6, Nrep, Nsdhl, Nsun2, Nt5e, Osgin1, Otc, Pabir1, Pah, Papss2, Pccb, Pdia3, Pecr, Peli1, Pemt, Pfkfb1, Pgam1, Pgap6, Phb2, Phlda3, Pigr,
Pitpnb, Pkdcc, Pkig, Pklr, Plau, Plg, Plpp3, Pmvk, Pon1, Ppa1, Ppp1r3c, Prdx4, Prelid1, Prodh2, Prph, Psmg1, Ptgr1, Pts, Pttg1ip, Puf60, Pxmp2, Qprt, Rarres2, Rdh7, RGD1561181,
RGD1563521, RGD1565889, Rnase4, Rnaset2, Rnf10, Rnf19a, Rnf8, Rpl18, Rpl6, Rps19, Rrbp1, Rrp7a, RT1-Da, Rtl8a, S100a16, S100b, Samm50, Sccpdh, Sdhb, Sec11a, Secisbp2l, Selenop, Serp1, Serpina3c, Serpina3m,
Serpind1, Serping1, Serpini2, Sert1, Shmt2, Sigmar1, Slc16a1, Slc2a2, Slc34a2, Slc37a4, Slc7a9, Smad5, Smpd1, Snw1, Sparc, Spp2, Srd5a1, Stac3, Stard10, Stmn1, Sumo3, Swi5, Taldo1, Tln2, Tmem50a,
Tnfrsf9, Tollip, Trap1, Trnt1, Tsc22d1, Tst, Ttc13, Ttn, Tuba1b, Tubb4b, Txnip, Ubl4a, Ugp2, Urah, Usp18, Vamp4, Vdac2, Vps51, Vtn, Wbp1l, Wbp2, Wfdc2, Znrf1
